# BRD-K11558771_-666_HA1E_6.0_h_10.0_um

Organism: Homo sapiens
Source: Harmonizome dataset LINCS L1000 CMAP Signatures of Differentially Expressed Genes for Small Molecules
Set type: small molecule perturbation
Association: gene-small molecule associations by differential expression of gene following small molecule perturbation
Measurement: gene expression by L1000 assay

Increased expression (56):
- GATA6 (GATA binding protein 6)
- 1060P11.3
- PIK3C2B (phosphatidylinositol-4-phosphate 3-kinase catalytic subunit type 2 beta)
- AKR1C3 (aldo-keto reductase family 1 member C3)
- F3 (coagulation factor III, tissue factor)
- MT1X (metallothionein 1X)
- CD24 (CD24 molecule)
- SCGB1A1 (secretoglobin family 1A member 1)
- PEG10 (paternally expressed 10)
- RPS6KA1 (ribosomal protein S6 kinase A1)
- SP110 (SP110 nuclear body protein)
- PSPH (phosphoserine phosphatase)
- PCDH9 (protocadherin 9)
- S100A8 (S100 calcium binding protein A8)
- MXRA7 (matrix remodeling associated 7)
- TSPAN13 (tetraspanin 13)
- FNBP1L (formin binding protein 1 like)
- GLRX (glutaredoxin)
- TIMP3 (TIMP metallopeptidase inhibitor 3)
- AZU1 (azurocidin 1)
- CLIC5 (CLIC family member 5)
- PAX5 (paired box 5)
- PTGDS (prostaglandin D2 synthase)
- MAP7 (microtubule associated protein 7)
- CLDN3 (claudin 3)
- TXNIP (thioredoxin interacting protein)
- C14orf132 (chromosome 14 open reading frame 132)
- CARMIL1 (capping protein regulator and myosin 1 linker 1)
- PBXIP1 (PBX homeobox interacting protein 1)
- BZW2 (basic leucine zipper and W2 domains 2)
- HSP90B1 (heat shock protein 90 beta family member 1)
- WFS1 (wolframin ER transmembrane glycoprotein)
- MICAL2 (microtubule associated monooxygenase, calponin and LIM domain containing 2)
- FAM171A1 (family with sequence similarity 171 member A1)
- IKZF1 (IKAROS family zinc finger 1)
- AKR1C1 (aldo-keto reductase family 1 member C1)
- ALDOA (aldolase, fructose-bisphosphate A)
- HSPD1 (heat shock protein family D (Hsp60) member 1)
- MNAT1 (MNAT1 component of CDK activating kinase)
- ANKS1A (ankyrin repeat and sterile alpha motif domain containing 1A)
- ELANE (elastase, neutrophil expressed)
- MYH10 (myosin heavy chain 10)
- TCF7L2 (transcription factor 7 like 2)
- PDGFRA (platelet derived growth factor receptor alpha)
- BPHL (biphenyl hydrolase like)
- SRPX (sushi repeat containing protein X-linked)
- CLU (clusterin)
- DIPK1A (divergent protein kinase domain 1A)
- BTG1 (BTG anti-proliferation factor 1)
- VAT1 (vesicle amine transport 1)
- ARHGAP29 (Rho GTPase activating protein 29)
- FN1 (fibronectin 1)
- CASP7 (caspase 7)
- DCN (decorin)
- PRG2 (proteoglycan 2, pro eosinophil major basic protein)
- SEMA5A (semaphorin 5A)

Decreased expression (52):
ACAT2, ACSL1, ADI1, ARL4A, ARPP19, ATF1, ATF5, ATP8A1, AZGP1, CADM1, CBR3, CCL18, CCL2, CCL4, COL1A2, CRYAB, DMAC2L, DUT, EFS, FOSL2, GOLGA8H, GPR183, GRIA2, HERC6, HLA-DPA1,
HLF, ILF3, IQGAP2, KEAP1, KLK11, KRT16, KRT17, LDLR, LY6D, MAFB, MAGEA3, MDFIC, MGLL, NFKBIA, NIBAN1, NKX3-1, NSMAF, NTRK2, OSBPL3, PLK1, PPFIBP2, RASA1, SLC4A4, SPR, SUMO3,
SUV39H1, TLCD3A
